Identify Klf2 B-Cell Klf2 Ko GSE73560 1
Mus musculus, Enrichr library RNAseq Automatic GEO Signatures Mouse

Study: GSE73560
Set type: genes differentially expressed between conditions of a GEO RNA-seq study

Up-regulated or higher (250):
Abi3, Ablim1, Actb, Adgre5, Prg3, Akna, Apba3, Apobec3, Araf, Arhgap45, Arhgef1, Arid3b, Arl5c, Atp2a3, Atp6-ps, B2m, B4galt1, Bach2, Bank1, Baz2a, Bcl2l1, Bcl7a, Bicra, Birc3, Bmf,
Btg1, Cacna1e, Cacna1h, Calcoco1, Camk1g, Camta2, Cbx3-ps6, Cbx7, Cd19, Cd22, Cd24a, Cd37, Cd72, Cd74, Cd79b, Cd93, Cdc25b, Cep85, Cerk, Chd9, Chst3, Cic, Clcf1, Clec2d, Colgalt1,
Cox6a2, Cpm, Cpsf1, Crtc2, Csk, Cyth1, Ddi2, Ddx17, Dennd3, Dgkd, Dnaaf5, Dnajc7, Dok3, Dtx1, Dusp6, Eef2, Egln2, Epha2, Epn1, Eps8l1, Etnk1, Fam117a, Fam193b, Fbrs, Fchsd2,
Fcmr, Fcrl1, Fgd6, Fos, Fosb, Gas7, Gbp9, Gigyf1, Gm10335, Gm13453, Gm15710, Gm44790, Gm45140, Gm6863, Gns, Gpam, Grina, Grk2, Grn, H1f2, H2-D1, H2-DMb2, H2-K1, H2-Q4, H2-Q5,
H2-Q6, H2-Q7, H3f3b, Hba-a1, Hba-a2, Hbb-bs, Hbb-bt, Hck, Hcls1, Hdac7, Heatr6, Helz2, Herpud1, Hip1r, Hivep1, Hsp90ab1, Ifi27l2a, Ighm, Igkc, Iglc1, Iglc2, Iglc3, Iglv1, Iglv2, Iglv3,
Il2ra, Irag2, Irf4, Itgb3, Ivd, Ivns1abp, Jun, Junb, Kdm1b, Klf4, Klhl14, Laptm5, Ldlrap1, Lipc, Ltb, Ly6d, Ly6e, Lyn, Lynx1, Map1lc3b, Map1s, Map2, Map4k1, Miga1, Mlxip,
Mprip, mt-Co3, mt-Nd4, Psap, Mycbp2, Mylip, Ncf1, Neil1, Neu1, Nfkb2, Nfkbia, Niban3, Nisch, Noct, Cnp, Ogt, Pabpc1, Padi2, Pafah1b3, Pax5, Pdzd2, Phf2, Pim2, Pkig, Pld4,
Pnisr, Polm, Pou2af1, Pou2f2, Ppp1r16b, Prkcd, Psme4, Ptk2b, Ptpn6, Ptprcap, Pxk, Rac2, Rag1, Rere, Rgs2, Rnf123, Zfp36, Rnf145, Rpl31-ps8, Rubcn, Samhd1, Scaf1, Scap, Scd2, Sema4b,
Serinc3, Serinc5, Sgk1, Shisa5, Siglecg, Slc12a6, Slc1a5, Slc38a9, Smap2, Smarca4, Snrnp70, Snx29, Snx8, Son, Spib, Spin1, Spns3, Srpk3, Stx16, Stxbp1, Stxbp2, Swap70, Syvn1, Tap1, Tapbp,
Tcf3, Tcirg1, Tfeb, Tle2, Tmem131, Tmem131l, Tmem132e, Tmem164, Tnk2, Tram2, Trib2, Trim11, Trp53i11, Txndc11, Ubc, Unc93b1, Vars1, Vpreb3, Vsir, Whrn, Xrcc6, Zfp652, Zkscan17, Zmiz2, Zswim8

Down-regulated or lower (250):
1810049J17Rik, Ahnak, Ankle1, Anp32b, Anp32e, Arf6, Arhgap11a, Arhgap19, Aspm, Atad2, Atp13a3, Atp1b3, Aurka, Birc5, Bub1b, C1qbp, Calm1, Calm3, Cbfb, Cbx5, Ccna2, Cd79a, Cdkn2c, Cdkn2d, Cenpa,
Cenpe, Cenpf, Chchd10, Ckap2l, Clspn, Cnn3, Cnot6, Cpt1a, Crip1, D030056L22Rik, Dek, Dnah8, Dnajb13, Dusp2, Dut, Dynlt1a, E2f2, E2f7, Eif1ax, Erdr1x, Espl1, Fam111a, Fbxo5, Fignl1, Flna,
Fmnl1, Foxp1, Gemin4, Gfod1, Gm10288, Gm10642, GM10715, GM10717, GM10718, GM10719, GM10720, GM10721, GM10722, GM10800, GM10801, GM11168, Gm12918, Gm13722, GM17535, GM21738, GM21833, Gm38356, Gm42669, Gm45038, Gm6430,
Gm9887, Gmfg, Gpr146, Grip2, Gsn, Gvin-ps6, Gvin4, H1f3, H1f4, H2ac11, H2aj, H2ax, H2az1, H2bc12, H2bc14, H3c13, H3c15, H3f3a, H4c12, H4c3, Hells, HIST1H2AP, Hjurp, Hmgb1, Hmgb2,
Hmgb3, Hmgn2, Hmgn5, Hnrnpa0, Hnrnpa2b1, Hnrnpa3, Hnrnpab, Hnrnpd, Hnrnpu, Hsp90aa1, Hspa8, Igha, Ighg1, Ighg2b, Ighg2c, Ikzf3, Il17ra, Incenp, Jchain, Kcna3, Kctd12, Kif11, Kif2c, Kif4, Klf2,
Kmt2d, Knl1, Kpna2, Lars2, Lmnb1, Lrrc59, Lsm7, Macf1, Macroh2a1, Mamdc4, Marcksl1, Mcm3, Mettl9, Mid1, Mki67, mt-Atp6, Mtmr14, Mtrnr2l7, Mtx2, Mxd3, Naca, Nap1l1, Ncapg, Ncapg2, Ncaph,
Nnt, Nopchap1, Nsd2, Nucks1, Nucleolin, Nusap1, Pclaf, Pcna, Pgls, Pgp, Pign, Pip4p1, Plec, Plekhf2, Ppia, Ppp1cc, Ppp1r18, Prc1, Psma6, Ptges3, Ptma, Rab43, Rai1, Ran, Rasgrp1,
Rasgrp2, Rbl1, Rbm3, Rcc1, Reg2, Rfk, Rfxap, Rnaset2b, Rp9, Rpl15-ps3, Rpl21, Rpl23a, Rpl3, Rpl31, Rpl36a-ps2, Rpl36al, Rpl39, Rpl41, Rplp1, Rps11, Rps12, Rps14, Rps16-ps2, Rps17, Rps18,
Rps19, Rps2, Rps21, Rps25, Rps27a, Rps27rt, Rps3, Rps7-ps3, Rpsa, Rrm2, S1pr4, Samd9l, Sapcd2, Scand1, Set, Smc1a, Smc2, Smc4, Sorl1, Stmn1, Tacc3, Ticrr, Tmpo, Tomm40, Top2a,
Tpx2, Trp53rkb, Tuba1b, Tubb5, Txn1, Ube2s, Uchl5, Ucp2, Uhrf1, Uqcrfs1, Usp1, Usp40, Utp18, Vim, Vpreb1a, Wdfy4, Wdhd1, Ybx1, Yy1, Zfp36l2, Zfp488, Zfp593os, Zfp697, Zfp771, Zmiz1
